Sciatic Nerves Zh3 Wt GSE159948 1
Mus musculus, Enrichr library RNAseq Automatic GEO Signatures Mouse

Study: GSE159948
Set type: genes differentially expressed between conditions of a GEO RNA-seq study

Up-regulated or higher (249):
Trps1, Cdk12, Ep400, Ptar1, Gm42927, Lcorl, Ndnf, Wdfy3, Tasor, Kdm4c, Nbeal1, Zbtb37, GM9864, Swt1, Klhl11, Mtrnr2l7, Ranbp2, Crebbp, Haus8, Mysm1, Atm, Rlim, Brwd1, Gm44715, Tmf1,
Kdm5a, Dtnb, GM10040, Bod1l, Ash1l, Irf2bp2, Taok1, Lyst, Dpysl2, GM21962, 2210418O10Rik, Xrn1, Snapc3, Raph1, Vps13a, Resf1, Gm17132, Tnrc6b, Plce1, Amn1, Maip1, Elk4, Actb, Stx19, Zfp780b,
Snx29, Scaper, Insyn2a, Dsel, Birc6, Gm17131, Rbm15, Lrba, Wdr31, Lrp4, Pign, Rasa2, Bmp2k, Mga, Abhd2, Rbm4, Erbin, Zbtb44, Asxl2, AC182748.3, Zfp407, Smchd1, Pola1, Gm13722, Hexd,
St7l, Krit1, Zfp65, Prdm5, Rrm1, Ttc3, Gm37515, Trio, Ascc3, Myh9, Zfhx3, Nopchap1, Acer3, Plec, Atad2b, Nucks1, Dis3l2, Noct, Zfp871, B130006D01Rik, Fgd4, Dync2h1, Gm14391, Zkscan1, Fchsd2,
Nipbl, Jmjd1c, Gm5316, Zfp451, Zbtb20, Pard3b, Fat1, Zfp292, Slc60a1, Brca2, Pcdhgb4, Vmn1r58, Setx, Usp34, Syne2, GM10025, Zbtb41, Alms1, Glcci1, Pcm1, Rictor, Ahnak, Grk4, Psg16, Ubxn7,
Aff4, Hook3, Pan3, Tmcc1, Dst, Tmem72, Senp7, Traf5, Gm43540, Nufip2, Hsd3b2, Rc3h2, Zeb2, Zbtb38, Slfn9, Cplane1, Tbl1xr1, Ankib1, Tbck, Rapgef6, Akap9, Nbea, Vps13d, 5730480H06Rik, Styk1,
Rsf1, Prr14l, Kdm7a, Gm43960, Fam199x, Bbx, Rif1, Map3k2, 9930111J21Rik2, Dync1h1, AC132444.6, Usp9x, Slc38a6, Vps13b, Lnpep, Pik3c2a, Kmt2c, Bltp1, Gm21769, Gm45038, Nom1, Plxdc2, Elf2, Clasp1, Rab3gap1,
Chd6, Ccdc88a, Lpp, Wrn, Ctdspl2, Herc1, Bmpr2, Dock1, Thada, Gm29036, Creb5, Atr, Gm42669, Gm28437, Rapgef2, Ago3, Pld1, Lrrc58, Acad9, Rest, Zfp280d, Zdhhc21, Herc2, Tet2, Gm29666,
Zfp488, Zc3h12c, Zfp26, Pbrm1, Cpa6, Rsbn1, Gm6211, Klhl15, Zfp644, Zfp638, Gin1, Tcf20, Fer, Med13, Msh4, Nin, Gm21244, Nf1, Nsd1, Macf1, Dnm3, Notch2, Mib1, Pikfyve, Rlf,
Dmxl1, Gm6480, Zfp148, Or51ab3, Nup98, Bnc2, Rabgap1l, Tulp4, Gm11960, Gm42785, Phip, Spopl, Map3k1, Zfp646, Ccdc107, Cep170, Zfp369, Lcor, Dop1a, Triml1, Arhgap26, Btbd7, Rbm12, Dennd1b

Down-regulated or lower (250):
2310061I04Rik, Acad12, Acadl, Ackr1, Adi1, Afg3l2, Aldh9a1, Anapc13, Anp32b, Arf1, Arhgdia, Atg13, Atp5pf, AW822252, Banf1, Bcat2, Bccip, Bkgd, Brpf1, C1qbp, Cacfd1, Ccl21d, Cdkn1a, Chchd1, Cirsr,
Cisd1, Cisd3, Cldnd1, Cmss1, Cops6, Cox17, Cox5a, Cox6b1, Cript, Ctdnep1, Cuedc1, Dazap2, Dctn6, Ddt, Ddx39b, Dhrs4, Dot1l, Dpm2, Dusp23, Dynll2, E2f6, Ecsit, Eif1, Eif1-ps1, Eif4ebp2,
Erh, Etfa, Etfb, Eva1c, Fam98b, Fh1, Fth1, Fth1-ps, Ftsj1, Fus, G6pc3, Gabrb1, Gdi1, Gm10123, Gm10155, Gm10157, Gm10291, Gm10357, Gm10420, Gm10443, Gm10916, Gm10985, Gm11225, Gm11407, Gm11449,
Gm12070, Gm12174, Gm12338, Gm12416, Gm12481, Gm12792, Gm13192, Gm13226, Gm13292, Gm13340, Gm13341, Gm13464, Gm14288, Gm14434, Gm14667, Gm15039, Gm15515, Gm15526, Gm15710, GM17374, GM17420, GM20390, Gm2383, GM28555, Gm29667,
Gm4034, Gm4294, Gm4332, Gm45234, Gm4613, Gm5121, Gm5641, Gm5805, Gm6055, Gm6063, Gm6177, Gm6565, Gm6682, Gm8186, Gm8213, Gm8325, Gm8624, Gm9294, Gm9493, Gm9794, Gng7, Gstm4, Hmgn2, Hmgn5, Hnrnpa1,
Hnrnpa2b1, Hsd17b11, Idh2, Idh3g, Ifitm3, Iho1, Inafm1, Inpp5a, Isca1, Isca2, Isoc2a, Bri3, Kdg4, Klhdc3, Lamtor2, Ldhd, Macrod1, Map1lc3b, Map2k3, Mbd6, Mdh1, Mdh2, Morf4l1, Mospd3, Mrpl12,
Mrpl14, Mrpl23-ps1, Mrpl37, Mrps27, mt-Atp8, mt-Co2, mt-Co3, mt-Nd3, mt-Nd4l, Mterf4, Mtg1, Mxi1, Ndufa3, Ndufa8, Ndufa9, Ndufab1, Ndufv3, Npffr1, Nrep, Parvb, Pdhb, Pfdn2, Phyh, Pitpnb, Pkd2l2,
Pla2g12a, Polr2l, Prkaca, Prmt1, Psenen, Psmc5, Psmd3, Psmd7, Ptdss2, Ptgr3, Pttg1, Rab11b, Rab18, Reep5, Rhog, Ripor1, Rnasek, Rnf10, Snurf, Rnf5, Rpl15-ps3, Rpl15-ps6, Rpl28-ps1, Rpl31-ps11, Rpl31-ps16,
Rpl31-ps8, Rpl39-ps1, Rpl6l, Rpl9-ps6, Rps13-ps2, Rps19-ps1, Rps19-ps2, Rps19-ps4, Rps23-ps1, Rps26-ps1, Rps27a-ps2, Rps27rt, Rps8-ps1, Rps8-ps4, Rpsa-ps9, Rraga, Rtl8c, Rtn3, Sass6, Sdhb, Sdhc, Sdr39u1, Sec31b, Sertm1, Smim30,
Snapc5, Snrpd3, Stk40, Stx4a, Sypl1, Taf11, Taf15, Tardbp, Tbca, Tmed10, Tmem242, Trp53, Txn2, Uba52rt, Ubb-ps, Ube2e1, Ubl4a, Ubl5, Ubqln2, Uqcrh, Uqcrq, Vamp2, Vegfb, Ypel3, Zfp395
